Organism: Homo sapiens
Source: Enrichr library RNAseq Automatic GEO Signatures Human
Set type: genes differentially expressed between conditions of a GEO RNA-seq study

Up-regulated or higher (250):
AASDHPPT, ABHD12B, ABHD4, ABLIM1, ACAT1, ADAMTS12, ADAMTS15, ADAMTS16, ADAMTSL1, ADGRF5, AFAP1L2, AHNAK, AIFM2, AJUBA, AL589743.1, ALG8, ALG9, ALKBH8, ALS2CL, AMOTL1, ANKRD49, ANXA3, AP1M2, APBB1IP, APBB2,
APEH, APLP2, ARAP1, ARCN1, ARHGAP22, ARHGAP32, ARHGAP42, ARHGEF12, ARHGEF17, ARRB1, ATG16L2, ATM, ATXN3, BCL7B, BCL9L, BICC1, BIRC2, BIRC3, BMP4, BST2, C2CD2L, C2CD3, C3, C4BPB, C6orf132,
CALB1, CAPN2, CAV1, CAVIN2, CBL, CCDC69, CCDC82, CCDC90B, CCNA1, CDC42BPA, CDC42EP2, CDKN2C, CDKN2D, CEP295, CEP57, CHEK1, CHRNB1, CLDN4, CLIC3, CNN3, COL12A1, COL13A1, COL4A4, COL7A1, CORO2B,
CREBZF, CSF3, CST6, CTSC, CTTN, CUL5, CWC15, DCUN1D5, DDAH1, DDX10, DHCR24, DIAPH3, DKK1, DLAT, DMBT1, DNAH2, EED, EEIG2, EMB, ENDOD1, EPHX1, EPS8L2, ESAM, FADS1, FADS2,
FADS3, FAM168A, FAM76B, FBP1, FCHSD2, FDX1, FLNB, FLNC, FUCA1, GABRP, GAS6, GBP1, GBP3, GJB3, GTF2IP1, GTF2IP4, H1-0, HHLA1, HIKESHI, HNMT, HPSE, HSPG2, IGFBP7, IKBKE, IL11,
IL18, IL1A, INPP4B, INPPL1, ISYNA1, ITGB4, JRKL, KAT2B, KMT2A, LCP1, LIMCH1, LIMD1, LPL, LRCH4, LRP1, LRRC20, LRRC61, LRRK1, MACF1, MAML2, MAPKBP1, MATN2, MBP, ME3, MED17,
MFSD6, MINDY1, MMP1, MRE11, MSANTD4, MSLN, MTMR2, MUC4, MXRA8, MYEF2, MYEOV, NCAPD3, NCKIPSD, NHERF2, NHSL3, NIBAN1, NKAPD1, NOG, NR2F2, NUMA1, OCLN, PAFAH1B2, PAK6, PANX1, PAPSS2,
PARD6B, PDLIM2, PEG10, PHLDB1, PICALM, PLAC8, PLCB4, PLEKHA6, PLEKHA7, PLPP4, POGLUT3, PPL, PPME1, PPP2R1B, PRSS23, PTN, PTPN14, PTS, RAB6A, RASA1, RBM7, RDX, REEP3, REXO2, RHOBTB3,
RHOF, RNF145, ROBO4, S100A2, SACK1A, SCGB3A2, SCN5A, SDHD, SERINC2, SH3BGRL3, SH3TC2, SHROOM3, SIK2, SLC25A30, SLC35F2, SLC36A4, SLC37A2, SLC7A1, SLC8B1, SLFN13, SNX19, SORCS2, SORT1, SPANXB1, SPINT2,
SPRED1, SRGN, SRSF8, ST14, STARD4, STX3, SYDE1, TACSTD2, TAF1D, THBS1, TIMM8B, TLR4, TMC6, TMEM123, TMEM126B, TNFSF15, TRIM8, TTC12, UBE2H, USP28, YAP1, ZBED10P, ZC3H12C, ZNF106, ZW10

Down-regulated or lower (250):
ABCC5, ACKR3, ACP1, ACSL1, ADA, ADAM17, ADD2, ADGRL1, AHNAK2, AHSA1, ALG3, ANTXR2, ARHGAP44, ASMTL, ASPNAT, ASS1, ATP1A3, ATP9A, AUTS2, B4GALNT1, B4GALNT3, BAMBI, BOLA3, CADM1, CCN3,
CCND2, CCT4, CCT7, CD24, CDC42EP5, CDH11, CELSR1, CETN2, CH507-42P11.8, CHCHD10, CHRDL1, CLDN1, COL6A1, COL6A2, COLEC12, COLGALT1, CPLX1, CPVL, CRABP2, CRIM1, CRTAP, CTSL, CYFIP2, CYP1B1, DACT2,
DAPK1, DDX1, DMD, DMKN, DNAJB1, DSC2, DSG2, EBF4, ECE2, EEF1A2, EFEMP1, EIF4E3, EML1, EN2, EPB41L3, EPDR1, EPOP, ETFB, EVL, FAM171A2, FAM43A, FBXO32, FGFR4, FKBP4, FNDC10,
FOXA2, FOXF2, FOXQ1, FTL, FZD8, GAA, GADL1, GAL, GALNT14, GAREM2, GDF15, GGH, GLB1L2, GLI2, GLUL, GNAZ, GPC4, GPRC5C, GRTP1, HES1, HLA-DQB1, HOXB9, HS1BP3, HS6ST2, HSP90AA1,
HSP90AB1, HSPA12A, HSPA1A, HSPA1B, HSPA6, HSPB1, HSPB8, HSPD1, HSPE1, HTRA3, ID1, IER5L, IFT27, IL13RA2, IL6R, IRX2-DT, ISM1, ITGA2, JAG1, JAG2, JAKMIP1, JCAD, KALRN, KANK1, KAZN,
KCNK5, KIF16B, KLF4, KYNU, LAMC2, LAPTM5, LARGE1, LARGE2, LBH, LDB2, LPAR1, LRATD2, LRP3, LRPPRC, LSG1, LTBP1, MAGEF1, MAPT, MDFI, MEIS3, MELTF, MOCS1, MOGS, MPP2, MPP7,
MRAS, MSI2, MSL3, MT1X, MTRNR2L1, MTRNR2L12, MYC, MYO1D, MYO5B, NALF1, NEIL2, NEO1, NKX2-8, NLRP2, NPC1, NPR3, NRBP1, NRIP1, NTN1, NTN4, OLFM2, P3H2, P3H4, PALM, PBX1,
PCBP1, PCDH1, PCDHB5, PCSK5, PCSK6, PDE9A, PDIA6, PELI2, PGBD5, PLIN2, PLK2, PNO1, PODXL2, PPFIBP2, PPID, PPP1R14C, PREB, PRR5, PRRX2, PTGFRN, PTK7, PTPRU, PXDN, RAB6B, RETREG1,
RFPL4A, RFPL4AL1, RHOB, RPS6KA2, S1PR3, SCARB1, SDC1, SDR16C5, SEL1L3, SERPINE2, SF3B6, SH3PXD2B, SHH, SIRPA, SLC12A7, SLC22A23, SLC25A39, SLC29A3, SLC35F6, SLC47A1, SLC5A6, SOBP, SOX4, SPARC, SPOCK1,
SPR, ST6GAL1, STOM, STOX2, SUCLG1, SUSD5, TBC1D16, TBC1D30, TC2N, TCF7L1, TFPI2, THADA, TMEM200C, TP53I11, TPBG, TSPAN33, TUB, VASH1, VWA5A, WDR48, WNT7B, XXYLT1, ZNF503, ZNF521, ZNF704

Gene list: Survivin Sepantronium Bromide Ym155 GSE139364 1
Study: GSE139364
